Set: CSTB_KO_GDS5091_23_mouse_cerebellar granule
Species: Mus musculus (genes given as human orthologs)
Database: Harmonizome dataset GEO Signatures of Differentially Expressed Genes for Gene Perturbations
Study: GDS5091
Link: http://www.ncbi.nlm.nih.gov/geo/query/acc.cgi?acc=GDS5091
Set type: gene perturbation
Association: gene-gene associations by differential expression of gene A following perturbation of gene B
Measurement: gene expression by microarray

Increased expression (340):
TGFB3, CENPQ, STX6, DLK2, TLNRD1, FGF7, ADM, PPIC, EZH2, SERPINI2, UPP1, COL3A1, EFEMP1, COL4A1, OLIG2, SMTN, NALCN, LCP1, TMBIM1, COL9A1, JPH1, ERBB3, ANLN, NTF4, CAV1,
TIMP3, EFHD1, DNAJC15, COL1A1, TBCCD1, LZIC, VGLL3, RACGAP1, TBX18, CNN1, RBP1, PTGR1, FOXD2, KLHL24, AAAS, ARHGEF39, TMEM236, PDLIM2, EFS, RAD51, ADGRA2, PROK2, POSTN, KIF18B, HERC6,
FSTL1, CRTAP, KLRB1, ECT2, TRIM6, PARVA, RHOJ, KIF22, ASF1B, RPS27L, NHSL2, GNAI1, CENPA, LOXL2, PABPC4, ZWILCH, COL1A2, RRAGA, ESPL1, CCNB2, CCDC125, E2F7, KIF2C, PHACTR3, PRRX2,
ACTB, MAPK3, NCAPG, CTR9, DEPDC1, HASPIN, SERPINA9, AMPD3, VCL, ANXA5, COL18A1, GINS2, NID2, TFPI2, CEMIP2, HSPB1, NDUFAF3, LY75, GAD2, CKS2, CTSH, FN1, ABRACL, PRSS23, CEP164,
PIMREG, OAF, TAGLN, PRC1, POLE, CYP2B6, RCN3, TRPV2, ADAMTS16, ENPP1, HTR2B, RFC4, SCARA5, CRTC3, HAT1, BIRC5, SEPTIN12, SIN3B, PMFBP1, H19, GLRA3, PAMR1, COX18, CSRP1, PCDH8,
SERPINH1, BUB1B, CNN2, PLK4, KPNA2, PLK1, IFT74, AXIN1, SLC4A11, OSR1, KNSTRN, ACTG2, MAD2L1, COL4A2, GIGYF1, MYPN, ALDH1A2, KCNH7, IGF2, MBD3L1, GAA, LUM, COL6A3, MTAP, CRLF1,
CTHRC1, PRF1, GSTK1, LARS2, FBXO5, BICDL1, CCN4, SLC25A19, CKAP2L, ADGRF5, CDCA5, HRH2, CKAP2, GJA1, GABRB2, SPAG5, TIAM2, RTN4, SLC35D2, EIF4G2, TOP2A, PTTG1, AFAP1L1, EDNRA, CDCA8,
PTH2, CDC25C, CDC25B, FAM111A, CRYM, FILIP1L, CENPF, THBS1, PGRMC2, TSC2, NUF2, PRDM6, MKI67, MYADM, BCAR3, SMARCD3, TGFB1I1, GPR153, ADAT2, GMNN, PDGFRA, LGALS1, TACC3, MTF1, GPX7,
NUDT19, HMMR, CKS1B, CCNA2, SHCBP1, THBD, BGN, FAM219A, CXCR4, DNAAF1, TEKT5, PDCD1, CEP55, SNX7, ASPDH, TIMP1, GRP, NUPR1, TSPAN12, SERPINF1, COXFA4, PHLDB2, FBLN2, WNT16, MYH8,
SGO1, MYH1, TMEM63C, HMGB2, RNF149, TFPI, HGSNAT, ANXA1, DISP1, FOXS1, MYL9, DCUN1D3, COPZ2, CDH11, CLIP4, BUB1, CSRP2, EMP3, COL5A1, MCM4, PACRGL, GGN, ARFIP2, LARGE2, CDC6,
RLBP1, GPX8, TOX3, WDR26, CENPE, PIP5KL1, PLEKHG2, UBE2C, NR2F2, FOXC1, MDK, EMP1, KIF11, COL6A1, MELK, ANXA3, PRIM1, PDCD6IP, TTK, ICOS, CDK1, TMEM127, CCNB1, HDGFL2, DPP4,
MCM9, WLS, RASA2, POU6F1, CCN1, HEPHL1, TK1, PIGH, PBK, ITGA8, LMCD1, SERPINE1, TINAGL1, COL6A2, FAH, SGO2, WDR86, TRIP6, DEPDC1B, ARHGAP15, MCM6, AFDN, PCOLCE, KCTD11, REPIN1,
YWHAE, MSN, UHRF1, PDGFRB, IL36R, LOX, ARHGAP11A, HPCAL1, TCERG1, NDE1, CENPI, HACD4, HSDL1, AURKB, ASCL1, RRP7A, RTN4RL1, CFAP91, SOX2, ABHD3, CCN2, RRM2, PCSK6, GUCY1A1, HES1,
PLA2G7, ZDHHC1, TEAD2, PBDC1, ANGEL2, STMN2, KCNA2, TPX2, MFAP4, ITPRIPL2, KLHL11, COL5A2, F3, EGR1, EIF3A

Decreased expression (135):
IDE, COQ3, PRSS42P, EIF1AY, ADORA2B, STAT1, OPHN1, GBP4, VPS9D1, MAGEB16, PSMB1, ADAMTS3, JSRP1, PPARA, ACER2, KANSL2, KCNAB1, ELOC, XRN1, TM4SF5, SLITRK6, IRF9, CXCL6, RTP4, RWDD4,
AKAP8, NAALADL1, PGAP6, ASB1, SF3B4, STX16, ARHGEF6, ZPR1, LHFPL6, ULK2, DDX5, CASKIN2, DMBT1, SORBS2, ARHGAP9, IKZF4, INAFM1, RNF122, RAPGEFL1, GBP7, MTNR1A, CAPS2, WWOX, EEF1A2, TIMM22,
CER1, MPZL3, SLC43A1, DTX3L, IFIT1B, TMEM26, LCN2, MAGI2, ACOX2, PSENEN, ARSK, FEZF1, SRRT, SHC4, PGM1, KIF9, EME2, STAC3, GFI1, STEAP4, VPS18, NRSN2, IRF7, MYL6, LGALS3BP,
FBXO6, IFI44, CSTB, SLC9A9, SORCS1, LTC4S, B4GALT1, RUNDC1, EFNA1, DOCK2, IL25, ST6GALNAC1, SEC23IP, C3, TSPYL2, DYDC1, RTEL1, TIMCC, PSMD11, NLRP1, TNNI3K, EPHA1, CERCAM, PARP9, BTLA,
GLB1, IRAK1BP1, VSTM5, TCERG1L, WDR76, TMEM87A, ANKRD52, XKR6, RAPGEF5, GABRA1, KCNQ3, CYP3A5, SLC2A13, KLRG1, DYRK1B, ANGPTL1, SLC48A1, PAH, PPP2R5E, ERF, ZG16, SIAH2, NEK8, IL22RA2, MARCHF3,
WDR44, AFP, BRAT1, IL2RB, PELI1, IFT81, IMPG1, SLC9A1, WDR12, USP18
